Set: BC-56-WO88_10uM
Species: Homo sapiens
Database: Harmonizome dataset NIBR DRUG-seq U2OS MoA Box Gene Expression Profiles
Description: Dose=10uM, (E)-3-(2-(6-methylpyridin-2-yl)ethynyl)cyclohex-2-enone O-methyl oxime, mgluR5 Antagonists targeting GRM5 (Novartis, 11481862)
Link: https://pubchem.ncbi.nlm.nih.gov/compound/11481862
Set type: drug perturbation
Association: gene-drug perturbation associations by differential expression of gene following drug perturbation
Measurement: gene expression by RNA-seq

Increased expression (3):
- LGALS1 (galectin 1)
- RHOG (ras homolog family member G)
- RPS7 (ribosomal protein S7)

Decreased expression (6):
GPT2, SRP54, ERLIN1, TMEM238, COL4A1, EZR
